SESTD1
Homo sapiens, Harmonizome dataset CM4AI KOLF21J CRISPRi Gene Perturbation Atlas

SEC14 and spectrin domains 1.  (NCBI Entrez Gene Database, 91404)

Set type: gene perturbation
Association: gene-gene perturbation associations by differential expression of gene A following perturbation of gene B
Measurement: gene expression by RNA-seq

Increased expression (223):
SLC6A18, CABS1, CCL5, LRRC52, LRG1, GPR26, TNIP3, PECAM1, BIRC3, CXCL1, APLN, CLEC19A, SOX14, ENPP6, COL20A1, CEMP1, SLC6A1, CARD16, NPAP1, SDR9C7, CD14, ZEB2, TRPV3, ADAMTSL5, TDRD9,
BTBD16, HRG, OR51A4, RBP4, TSSK1B, OR6B1, ZC3H11B, CORIN, NRGN, CCDC83, FGF7, EMCN, SPP2, HBB, TREML1, OXT, RXRG, HIC1, EVPL, CYP4A22, ARSH, NLRP9, ERLN, TMIGD1, SPRR2A,
FMO2, PKD2L1, IFIT1B, HNRNPCL2, GDF9, GPR85, IL1R2, TAS2R60, ST6GALNAC2, ZNF728, LITAFD, STRIT1, CFAP97D2, OR52P1, TRARG1, CCDC198, CFAP65, STING1, SLC7A13, C6, C1QTNF9, APOBEC4, ARL14EPL, PCDHA2, ATP13A5,
PRKAG3, TBX21, SLC22A11, SLC22A14, FRG2, HRH1, PTPRC, NXPE2, TNFRSF17, RUNX3, MIP, C1orf162, SCRT2, NPIPB9, CYP3A4, OR51B2, FAM78A, CCR6, RNF17, SMIM22, GRK1, AQP8, HHATL, EMX2, BPIFB1,
CALHM1, TMEM202, TPSB2, SPATA3, FATE1, C18orf63, PMP2, SLC52A1, KRT9, GFI1B, TMEM132D, MRLN, NOG, ZNF703, OXGR1, MAB21L3, POU2AF1, CCDC25, IDI2, RGS4, SEL1L2, SH2D1A, MYADML2, SPTA1, OPTC,
OTP, C10orf105, SYNGR4, B4GALNT1, DSC1, IL1B, SEC14L3, TEX19, KISS1, THBD, KLK11, SVOP, PDCD1LG2, CFB, EPX, CIDEA, TRPM8, GPRC5D, KCNK16, CIB4, ANGPTL5, OR13A1, TGM1, AMER3, ACKR2,
NUTM2F, NUTM2B, CCNB3, NTSR2, AQP1, CYP2W1, NBPF9, KCNC2, OR14A2, PLA2G4E, HEMGN, CMTM5, PLEKHS1, SHISA3, CHRDL2, AOX1, LTV1, ZNF709, SFXN5, SAPCD1, ZNF827, ARK2C, NUTF2, SPTB, DIP2C,
SCLY, RFTN2, HTRA3, TRIP4, TSNAX, FYTTD1, SLITRK4, C1orf52, STK17B, ERCC6L, AMER2, MISP3, MARS2, PBXIP1, RBM15, DIS3L2, SPATA17, ZNF664, ADGRE2, MIPOL1, NGDN, CORO6, ZNF582, RNF207, GLA,
ZNF519, MAP3K11, LRRC8C, TMEM216, HSD17B11, SH3KBP1, BDP1, AFG2A, ABR, CCDC127, ADGRV1, MUTYH, TM2D1, CERS1, PSME3IP1, PLA2G4C, DAPK3, IGHMBP2, MGRN1, HOMER2, SLC16A5, LOC728743, TP53INP2

Decreased expression (122):
- BRINP2 (BMP/retinoic acid inducible neural specific 2)
- TGM2 (transglutaminase 2)
- NTRK1 (neurotrophic receptor tyrosine kinase 1)
- COX7A1 (cytochrome c oxidase subunit 7A1)
- SIM2 (SIM bHLH transcription factor 2)
- PTGDR (prostaglandin D2 receptor)
- SAMD15 (sterile alpha motif domain containing 15)
- SHC4 (SHC adaptor protein 4)
- GP1BA (glycoprotein Ib platelet subunit alpha)
- PCDHGC3 (protocadherin gamma subfamily C, 3)
- MROH5 (maestro heat like repeat family member 5 (gene/pseudogene))
- IGFBP7 (insulin like growth factor binding protein 7)
- ANXA1 (annexin A1)
- HMGCLL1 (3-hydroxy-3-methylglutaryl-CoA lyase like 1)
- MOGAT3 (monoacylglycerol O-acyltransferase 3)
- MUC20 (mucin 20, cell surface associated)
- MMP20 (matrix metallopeptidase 20)
- GALR2 (galanin receptor 2)
- KCNJ8 (potassium inwardly rectifying channel subfamily J member 8)
- SLC22A6 (solute carrier family 22 member 6)
- ZNF804B (zinc finger protein 804B)
- UCP3 (uncoupling protein 3)
- TOMM20L (translocase of outer mitochondrial membrane 20 like)
- SESTD1 (SEC14 and spectrin domain containing 1)
- CYP2A13 (cytochrome P450 family 2 subfamily A member 13)
- SV2B (synaptic vesicle glycoprotein 2B)
- JAKMIP1 (janus kinase and microtubule interacting protein 1)
- XIRP2 (xin actin binding repeat containing 2)
- VXN (vexin)
- HTR1B (5-hydroxytryptamine receptor 1B)
- NIBAN3 (niban apoptosis regulator 3)
- TF (transferrin)
- NMBR (neuromedin B receptor)
- UBE2L5 (ubiquitin conjugating enzyme E2 L5)
- CNR1 (cannabinoid receptor 1)
- MYOCOS (myocilin opposite strand)
- PPP3CB (protein phosphatase 3 catalytic subunit beta)
- GIPR (gastric inhibitory polypeptide receptor)
- SERTM2 (serine rich and transmembrane domain containing 2)
- PNMA8C (PNMA family member 8C)
- ACKR5 (atypical chemokine receptor 5)
- PROC (protein C, inactivator of coagulation factors Va and VIIIa)
- GTF2F1 (general transcription factor IIF subunit 1)
- PCDH11X (protocadherin 11 X-linked)
- ZNF616 (zinc finger protein 616)
- ANPEP (alanyl aminopeptidase, membrane)
- NPHP3 (nephrocystin 3)
- CD53 (CD53 molecule)
- PCDHA11 (protocadherin alpha 11)
- APH1A (aph-1A gamma-secretase subunit)
- MUS81 (MUS81 structure-specific endonuclease subunit)
- RFX4 (regulatory factor X4)
- PRMT3 (protein arginine methyltransferase 3)
- STX18 (syntaxin 18)
- ASPG (asparaginase)
- C8orf33 (chromosome 8 open reading frame 33)
- HERPUD2 (HERPUD family member 2)
- DPYD (dihydropyrimidine dehydrogenase)
- PFKL (phosphofructokinase, liver type)
- PRDM5 (PR/SET domain 5)
- RPL22 (ribosomal protein L22)
- DUSP4 (dual specificity phosphatase 4)
- GLIS3 (GLIS family zinc finger 3)
- LRRC40 (leucine rich repeat containing 40)
- IGF2R (insulin like growth factor 2 receptor)
- KLHL14 (kelch like family member 14)
- ATPSCKMT (ATP synthase c subunit lysine N-methyltransferase)
- ROCK2 (Rho associated coiled-coil containing protein kinase 2)
- INO80C (INO80 complex subunit C)
- SPART (spartin)
- LMTK3 (lemur tail kinase 3)
- PRMT1 (protein arginine methyltransferase 1)
- TMEM268 (transmembrane protein 268)
- ZNF517 (zinc finger protein 517)
- CRYGS (crystallin gamma S)
- CCDC174 (coiled-coil domain containing 174)
- SRP72 (signal recognition particle 72)
- CDK5RAP2 (CDK5 regulatory subunit associated protein 2)
- APPBP2 (amyloid beta precursor protein binding protein 2)
- PDP1 (pyruvate dehydrogenase phosphatase catalytic subunit 1)
- MCUB (mitochondrial calcium uniporter dominant negative subunit beta)
- PABIR3 (PABIR family member 3)
- MCAM (melanoma cell adhesion molecule)
- ZNF93 (zinc finger protein 93)
- TARS1 (threonyl-tRNA synthetase 1)
- TCF24 (transcription factor 24)
- N4BP1 (NEDD4 binding protein 1)
- KCTD9 (potassium channel tetramerization domain containing 9)
- ALDH1A2 (aldehyde dehydrogenase 1 family member A2)
- ZNF365 (zinc finger protein 365)
- MARCHF6 (membrane associated ring-CH-type finger 6)
- TBC1D32 (TBC1 domain family member 32)
- WDR19 (WD repeat domain 19)
- DNAAF9 (dynein axonemal assembly factor 9)
- CAV1 (caveolin 1)
- PPP3CA (protein phosphatase 3 catalytic subunit alpha)
- DNAJC28 (DnaJ heat shock protein family (Hsp40) member C28)
- RPSA (ribosomal protein SA)
- SAMTOR (S-adenosylmethionine sensor upstream of mTORC1)
- ZC3H12B (zinc finger CCCH-type containing 12B)
- GRAMD1B (GRAM domain containing 1B)
- GARRE1 (granule associated Rac and RHOG effector 1)
- FDFT1 (farnesyl-diphosphate farnesyltransferase 1)
- GPI (glucose-6-phosphate isomerase)
- PPAN (peter pan homolog)
- SLC17A5 (solute carrier family 17 member 5)
- PNRC1 (proline rich nuclear receptor coactivator 1)
- UQCRB (ubiquinol-cytochrome c reductase binding protein)
- LDAH (lipid droplet associated hydrolase)
- VPS41 (VPS41 subunit of HOPS complex)
- PELI3 (pellino E3 ubiquitin protein ligase family member 3)
- H3-3B (H3.3 histone B)
- XDH (xanthine dehydrogenase)
- CFLAR (CASP8 and FADD like apoptosis regulator)
- CASP8AP2 (caspase 8 associated protein 2)
- SMTN (smoothelin)
- SLC5A2 (solute carrier family 5 member 2)
- PXN (paxillin)
- BRWD3 (bromodomain and WD repeat domain containing 3)
- SLC16A6 (solute carrier family 16 member 6)
- ABCA12 (ATP binding cassette subfamily A member 12)
- IFI6 (interferon alpha inducible protein 6)
